Set: EFHD2
Species: Homo sapiens
Database: Harmonizome dataset CM4AI KOLF21J CRISPRi Gene Perturbation Atlas
Description: EF-hand domain family, member D2.  (NCBI Entrez Gene Database, 79180)
Set type: gene perturbation
Association: gene-gene perturbation associations by differential expression of gene A following perturbation of gene B
Measurement: gene expression by RNA-seq

Increased expression (244):
OR2A2 PCDHGB3 SGPP2 GJB3 KCNJ9 SLC22A13 COL8A2 GPR22 RAPSN RGL4 PTGER1 OSGIN1 HGD SPINK6 TAS2R30 P2RY2 PLVAP LAPTM5 PDE6A PDE6C TXLNB ZNF492 CELF3 CD1C ZNF558
RGPD6 SMIM5 PTGS1 MYO1A TSHZ1 CPLX3 SPHK1 STK31 EMCN SGCA PRSS21 SPDEF MPL AVP ADH6 MEIKIN DPPA3 COPZ2 ADAT3 LRRIQ4 HBZ CRYGB MMP28 BHMT2 ACOT12
FXYD2 COXFA4L2 PTH1R C3AR1 IGFLR1 CLDN14 PNLIPRP3 VN1R1 ADGRG7 DNAAF1 FMO2 FOXN4 SPATS1 DEFB108B CIAO2A SPEGNB EXOC1L SAXO4 H2BK1 CIBAR2 CLEC20A KASH5 RTL9 SMIM36 NIBAN3
ANO3 KLB IQCF1 CCR9 PIWIL3 MYOC BARHL1 AWAT1 CYP3A4 LOC124900192 CYP2F1 MAP1LC3C TM6SF2 ALG10B VCX3A WNT9B SMPX BDKRB1 WNT16 RASD1 OR51M1 IMPG2 OSTN PRDM7 CSAG1
MOV10L1 ATP13A4 PITX3 PAGE4 TPPP3 TTLL11 CNTF IGFBP7 HTR1B CLEC4C SIGLEC15 PRSS33 CLIC5 LHX5 SOWAHA AKR7A3 LGALS14 NACA2 APOF CPZ CIDEA ITGB7 OR56A4 TAF7L CLEC4D
CCDC27 PCDHGA2 CRHR1 CER1 PKHD1L1 P2RX2 KLHL6 MAMDC4 CDC20B ZNF541 P2RX1 DNAH10 PTPN22 SPEF1 SUPT20HL1 NMBR ZC3H11B ANKRD2 CXorf58 CLCNKB BTG4 GOLGA8H PGBDF ANXA8 IL37
GOLGA8R GSDMA CFP PDCD1 NLRP6 NLRP3 NLRP9 PASD1 CACNA2D4 PTPN7 MEIS2 ACKR3 ACSM5 OPTC REG1A NUTM2B TSPAN32 PPEF2 MT1A ABI3 CCNA1 MAGEB17 HPGDS NPAS4 CD96
USP35 MT2A DNAJC11 SLC25A38 ZNF350 TCAP GUCA1B KCNJ12 PIGP ZBTB10 GABRG3 TEKTIP1 ADGRL4 BCO2 FAM151A TSSK6 GPNMB ARSI SLC26A7 LONRF2 BTBD6 HPD SH2D4B LNPEP TUBGCP5
ATP1A3 ANKRD34B CATSPER2 RNF222 MYO7A POMZP3 EIF1AD DIABLO BACE1 KANK2 TMEM132A DYNC2LI1 KLHL18 TEFM SLC66A3 NOSTRIN KDM4C NMT1 KNTC1 SNX31 RDH13 TPK1 TIGD4 TRPS1 NPIPB5
GLYATL2 NT5C3A WASF3 SYTL2 RFXAP ORC4 CDC42SE2 SEC23A HOMER2 LRRTM4 BAHCC1 SEMA4B NAT10 IFITM3 CLEC16A CLSPN SLC39A13 RAB12 TIAM1

Decreased expression (99):
LMO2, LEAP2, EMILIN1, NEFH, CELSR3, KIAA0408, SLC9A2, EXD1, CNBD2, GFAP, KCNK3, IL17D, TNFRSF1B, TFEB, RASSF10, LAMP5, MMRN2, FPR3, SERTM1, SPMIP2, KCNJ4, HEY1, ABLIM3, CALY, PFN4,
FDXACB1, SERF1B, ADGRG3, HPGD, DRD3, FBP1, RGPD4, FIBIN, FUZ, NUDT19, RPL7L1, ASS1, ZNF687, NHLRC2, COL4A4, TGFBI, CYP11A1, MX2, RGS19, CLDN15, ZFX, GRWD1, UPF1, FOXI3, MCMDC2,
ZNF212, CSTF2T, SLC5A12, PPIC, KNSTRN, KDM1B, CHRM2, BUD31, ANKRD52, TUSC1, PRLR, SPATC1, CDKN2D, HTR1A, HLA-DOB, CAPN13, MRO, ATP23, TCTN2, LOC730098, TMEM187, ZNF585B, DDX52, FAM3B, C19orf53,
TBL1XR1, ABCA5, PRUNE2, PPM1L, BRME1, ZFP64, MAIP1, SLC4A8, PILRB, SYNJ2BP, GMPPB, SIN3B, CRYBB1, ZNF711, CATSPERB, SMAGP, KSR1, DNAAF2, HK1, KIFC1, TIGD7, PPHLN1, HSPBAP1, DNAH3
